Organism: Homo sapiens
Source: Enrichr library HDSigDB Human 2021
Set type: gene signatures collected for Huntington's disease research
Resource: https://www.hdinhd.org/

Genes (134):
- LRAT (lecithin retinol acyltransferase)
- UGT3A2 (UDP glycosyltransferase family 3 member A2)
- UGT3A1 (UDP glycosyltransferase family 3 member A1)
- PAQR6 (progestin and adipoQ receptor family member 6)
- GUCA1ANB-GUCA1A (GUCA1ANB-GUCA1A readthrough)
- DISP1 (dispatched RND transporter family member 1)
- ANXA9 (annexin A9)
- PIR (pirin)
- MEIS2 (Meis homeobox 2)
- ZFP2 (ZFP2 zinc finger protein)
- GSTM5 (glutathione S-transferase mu 5)
- HSPA1L (heat shock protein family A (Hsp70) member 1 like)
- EMC10 (ER membrane protein complex subunit 10)
- WARS1 (tryptophanyl-tRNA synthetase 1)
- RIPOR2 (RHO family interacting cell polarization regulator 2)
- PIF1 (PIF1 5'-to-3' DNA helicase)
- AKAP13 (A-kinase anchoring protein 13)
- ISOC1 (isochorismatase domain containing 1)
- CASK (calcium/calmodulin dependent serine protein kinase)
- MT2A (metallothionein 2A)
- DBN1 (drebrin 1)
- PCSK9 (proprotein convertase subtilisin/kexin type 9)
- TRDMT1 (tRNA aspartic acid methyltransferase 1)
- KLHL4 (kelch like family member 4)
- SLC15A4 (solute carrier family 15 member 4)
- CTSF (cathepsin F)
- PCDH8 (protocadherin 8)
- GABRP (gamma-aminobutyric acid type A receptor subunit pi)
- MT1X (metallothionein 1X)
- SMS (spermine synthase)
- GRPR (gastrin releasing peptide receptor)
- SOX21 (SRY-box transcription factor 21)
- MYH14 (myosin heavy chain 14)
- OCRL (OCRL inositol polyphosphate-5-phosphatase)
- PRRG1 (proline rich and Gla domain 1)
- NHS (NHS actin remodeling regulator)
- UQCRFS1 (ubiquinol-cytochrome c reductase, Rieske iron-sulfur polypeptide 1)
- ARRDC3 (arrestin domain containing 3)
- E2F2 (E2F transcription factor 2)
- ZNF91 (zinc finger protein 91)
- GUCY2C (guanylate cyclase 2C)
- FBXO17 (F-box protein 17)
- ZNF729 (zinc finger protein 729)
- PRKAB1 (protein kinase AMP-activated non-catalytic subunit beta 1)
- PKIB (cAMP-dependent protein kinase inhibitor beta)
- PCK2 (phosphoenolpyruvate carboxykinase 2, mitochondrial)
- PARD6G (par-6 family cell polarity regulator gamma)
- KLHL14 (kelch like family member 14)
- LEMD1 (LEM domain containing 1)
- BCL2L10 (BCL2 like 10)
- ATP11C (ATPase phospholipid transporting 11C (ATP11C blood group))
- COX7A1 (cytochrome c oxidase subunit 7A1)
- WDR72 (WD repeat domain 72)
- SRY (sex determining region Y)
- RBM14-RBM4 (RBM14-RBM4 readthrough)
- CTPS2 (CTP synthase 2)
- ZNF557 (zinc finger protein 557)
- LRRN1 (leucine rich repeat neuronal 1)
- FGF19 (fibroblast growth factor 19)
- CCN3 (cellular communication network factor 3)
- MED14 (mediator complex subunit 14)
- CBLN1 (cerebellin 1 precursor)
- FOS (Fos proto-oncogene, AP-1 transcription factor subunit)
- LAMP5 (lysosome associated membrane protein 5)
- CDH6 (cadherin 6)
- ZNF107 (zinc finger protein 107)
- GSTM1 (glutathione S-transferase mu 1)
- PLP1 (proteolipid protein 1)
- ZNF208 (zinc finger protein 208)
- DNAJA4 (DnaJ heat shock protein family (Hsp40) member A4)
- NMRAL1 (NmrA like redox sensor 1)
- ZNF280D (zinc finger protein 280D)
- GSTM2 (glutathione S-transferase mu 2)
- RPS4X (ribosomal protein S4 X-linked)
- PCDH18 (protocadherin 18)
- CRYGD (crystallin gamma D)
- HPDL (4-hydroxyphenylpyruvate dioxygenase like)
- CA5B (carbonic anhydrase 5B)
- FIRRE (firre intergenic repeating RNA element)
- CHST9 (carbohydrate sulfotransferase 9)
- HAPLN1 (hyaluronan and proteoglycan link protein 1)
- DDX6 (DEAD-box helicase 6)
- SYT11 (synaptotagmin 11)
- OFD1 (OFD1 centriole and centriolar satellite protein)
- MPZL2 (myelin protein zero like 2)
- AMH (anti-Mullerian hormone)
- PLS3 (plastin 3)
- ZNF558 (zinc finger protein 558)
- TCERG1L (transcription elongation regulator 1 like)
- NAP1L3 (nucleosome assembly protein 1 like 3)
- CLEC11A (C-type lectin domain containing 11A)
- IZUMO2 (IZUMO family member 2)
- NDUFAF7 (NADH:ubiquinone oxidoreductase complex assembly factor 7)
- NLGN4Y (neuroligin 4 Y-linked)
- AP1S2 (adaptor related protein complex 1 subunit sigma 2)
- NLGN4X (neuroligin 4 X-linked)
- POLA1 (DNA polymerase alpha 1, catalytic subunit)
- HS6ST2 (heparan sulfate 6-O-sulfotransferase 2)
- GUCA1A (guanylate cyclase activator 1A)
- KDM6A (lysine demethylase 6A)
- TIGD5 (tigger transposable element derived 5)
- DRC4 (dynein regulatory complex subunit 4)
- TSPAN6 (tetraspanin 6)
- IFTAP (intraflagellar transport associated protein)
- REPS2 (RALBP1 associated Eps domain containing 2)
- UQCRFS1P1 (ubiquinol-cytochrome c reductase, Rieske iron-sulfur polypeptide 1 pseudogene 1)
- PSMD10 (proteasome 26S subunit, non-ATPase 10)
- ZBTB9 (zinc finger and BTB domain containing 9)
- PUDP (pseudouridine 5'-phosphatase)
- GDF3 (growth differentiation factor 3)
- PSMD5 (proteasome 26S subunit, non-ATPase 5)
- ZNF99 (zinc finger protein 99)
- NUP62CL (nucleoporin 62 C-terminal like)
- SHISA3 (shisa family member 3)
- FRYL (FRY like transcription coactivator)
- ARL2BP (ARF like GTPase 2 binding protein)
- PPP1R1A (protein phosphatase 1 regulatory inhibitor subunit 1A)
- SAT1 (spermidine/spermine N1-acetyltransferase 1)
- FAM217B (family with sequence similarity 217 member B)
- RBM14 (RNA binding motif protein 14)
- INPP5F (inositol polyphosphate-5-phosphatase F)
- TNFRSF19 (TNF receptor superfamily member 19)
- MORF4L2 (mortality factor 4 like 2)
- CIDEB (cell death inducing DFFA like effector b)
- SLITRK3 (SLIT and NTRK like family member 3)
- IGDCC4 (immunoglobulin superfamily DCC subclass member 4)
- SIPA1L2 (signal induced proliferation associated 1 like 2)
- EFNA1 (ephrin A1)
- LHFPL4 (LHFPL tetraspan subfamily member 4)
- HAND1 (heart and neural crest derivatives expressed 1)
- POLR1C (RNA polymerase I and III subunit C)
- GNA14 (G protein subunit alpha 14)
- BNIPL (BCL2 interacting protein like)
- CCDC160 (coiled-coil domain containing 160)

Gene set: Friedreich Ataxia iPSCs Expression Vs Control iPSCs GSE22651
Study: GSE22651
